PNLDC1
Homo sapiens, CM4AI KOLF21J CRISPRi Gene Perturbation Atlas, Harmonizome

Up-regulated genes (216):
AADACL4, ABHD13, ABRA, ACTC1, ACTL8, ADAD2, ADCY4, ADGB, AGAP2, AGAP3, AKR7A3, ALDH3B1, ALOXE3, ANKRD65, ANXA4, ANXA8, APOL3, ARL5C, ASB10, ASB12, ASCL3, ATOH8, BOD1L2, BSND, BSPH1,
C17orf58, C1orf185, C1QTNF9, C21orf91, C2CD4B, C3orf80, C4BPA, CAPZA2, CATSPERZ, CCL24, CCNB3, CCR6, CDH22, CDHR5, CDKN2C, CEMP1, CEP112, CFAP157, CHAD, CHIT1, CIMAP1B, CKM, CLCF1, CLEC1A, CLEC1B,
CLEC7A, CLN5, CMTM2, CNTN6, CPHXL, CPLX3, CSNK2A2IP, CXCL2, CXCR5, CXCR6, CYLC1, DBNDD2, DKK1, DYDC1, EML6, EP400, EPHA5, EPN3, EPS8L2, ERVV-1, F2RL3, FAM151A, FAM221B, FBH1, FCER2,
FETUB, FLRT2, FMOD, FUT6, FZD3, GABRB3, GALNT13, GALNT15, GALNT9, GAPDHS, GATA1, GATA2, GBP6, GGN, GJB4, GLUD2, GLYATL1B, GNS, GOLGA8M, GPAT2, GPR12, GRAPL, GSG1, GUCY2D, H1-6,
H2BC3, H3-5, HBG2, HES3, HTD2, ISL2, ISM2, ITGA10, ITGAM, KARS1, KCNA5, KCNK3, KIF4B, KISS1, KLHDC8A, KLHL10, KLK7, KNG1, KRT83, LOC122455340, LOXHD1, LPO, LRRC32, LRRC46, LSG1,
LUZP2, LY6S, MAGEA12, MALT1, MAP7, MARCOL, MB, MCC, MEIG1, MGAM2, MMP28, MOS, MS4A6E, MUC1, MYO1G, NACA2, NHLH1, NIPAL4, NOTCH2, NTRK1, NXF3, OLFM4, OLIG1, OR1A1, OR1F1,
OR2A12, OTOP3, PALD1, PAX9, PAXIP1, PCDH12, PCDHGB2, PHETA2, PLCXD3, PMIS2, POU4F2, PRAM1, PRB2, PRDM15, PRRT1B, PTP4A1, PYGL, RGPD4, RHAG, RMC1, RNF8, RP1, SCGN, SEMG1, SERPINA10,
SHC4, SLC22A1, SLC22A13, SLC22A23, SLC2A5, SLC35G5, SLC38A8, SLC6A1, SLITRK6, SMIM31, SPATA31G1, SPDYE9, SPMIP3, SPMIP7, SPTSSB, SRMS, STRIT1, TBX1, TCAF2, TDRD6, TEKT5, TLDC2, TLN2, TMEM151A, TNR,
TOP6BL, TREH, TRIM60, TRPM8, TTC36, TTLL10, TXNDC15, UPK3A, USP50, VAX2, VEGFD, VPREB3, VWC2L, ZAR1L, ZC3H4, ZNF181
